# CPC006 AGS 6H-chloroquine diphosphate-10.0

Organism: Homo sapiens
Source: Enrichr library LINCS L1000 Chem Pert
Set type: genes differentially expressed after treatment with a drug or compound
Resource: https://clue.io/

Up-regulated or higher (96):
- ABCC5 (ATP binding cassette subfamily C member 5)
- ABI2 (abl interactor 2)
- ACSL1 (acyl-CoA synthetase long chain family member 1)
- ADA (adenosine deaminase)
- ALG12 (ALG12 alpha-1,6-mannosyltransferase)
- APBA1 (amyloid beta precursor protein binding family A member 1)
- ARHGAP12 (Rho GTPase activating protein 12)
- ATXN2L (ataxin 2 like)
- BCAR3 (BCAR3 adaptor protein, NSP family member)
- CAB39 (calcium binding protein 39)
- CCHCR1 (coiled-coil alpha-helical rod protein 1)
- CDC14B (cell division cycle 14B)
- CDH3 (cadherin 3)
- CEP164 (centrosomal protein 164)
- CEP76 (centrosomal protein 76)
- CFAP68 (cilia and flagella associated protein 68)
- CLN8 (CLN8 transmembrane ER and ERGIC protein)
- COMMD8 (COMM domain containing 8)
- COPS7B (COP9 signalosome subunit 7B)
- COPS8 (COP9 signalosome subunit 8)
- CPD (carboxypeptidase D)
- CPSF4 (cleavage and polyadenylation specific factor 4)
- DBI (diazepam binding inhibitor, acyl-CoA binding protein)
- DICER1 (dicer 1, ribonuclease III)
- DTNA (dystrobrevin alpha)
- DTX2 (deltex E3 ubiquitin ligase 2)
- ENPP1 (ectonucleotide pyrophosphatase/phosphodiesterase 1)
- EXT1 (exostosin glycosyltransferase 1)
- HAVCR1 (hepatitis A virus cellular receptor 1)
- HNRNPA3 (heterogeneous nuclear ribonucleoprotein A3)
- HTR5A (5-hydroxytryptamine receptor 5A)
- IGHM (immunoglobulin heavy constant mu)
- IGLL1 (immunoglobulin lambda like polypeptide 1)
- IL13RA1 (interleukin 13 receptor subunit alpha 1)
- IL16 (interleukin 16)
- IL17RC (interleukin 17 receptor C)
- ITCH (itchy E3 ubiquitin protein ligase)
- ITGA10 (integrin subunit alpha 10)
- ITGA2B (integrin subunit alpha 2b)
- ITGB1BP1 (integrin subunit beta 1 binding protein 1)
- ITIH4 (inter-alpha-trypsin inhibitor heavy chain 4)
- ITPR2 (inositol 1,4,5-trisphosphate receptor type 2)
- JUN (Jun proto-oncogene, AP-1 transcription factor subunit)
- KCNK5 (potassium two pore domain channel subfamily K member 5)
- KCNMA1 (potassium calcium-activated channel subfamily M alpha 1)
- KDM4A (lysine demethylase 4A)
- LDB3 (LIM domain binding 3)
- LIN7A (lin-7 cell polarity scaffold A)
- LMO4 (LIM domain only 4)
- LMX1B (LIM homeobox transcription factor 1 beta)
- LOC440434
- MAP2K2 (mitogen-activated protein kinase kinase 2)
- MARS1 (methionyl-tRNA synthetase 1)
- MEIS3P1 (Meis homeobox 3 pseudogene 1)
- MLEC (malectin)
- MOCS2 (molybdenum cofactor synthesis 2)
- MT1G (metallothionein 1G)
- MTCL1 (microtubule crosslinking factor 1)
- MTMR7 (myotubularin related protein 7)
- NBR1 (NBR1 autophagy cargo receptor)
- NCR3 (natural cytotoxicity triggering receptor 3)
- NEMP1 (nuclear envelope integral membrane protein 1)
- NOS2 (nitric oxide synthase 2)
- NPDC1 (neural proliferation, differentiation and control 1)
- NPEPL1 (aminopeptidase like 1)
- NPTN (neuroplastin)
- NR4A3 (nuclear receptor subfamily 4 group A member 3)
- OR10J1 (olfactory receptor family 10 subfamily J member 1)
- PAK1 (p21 (RAC1) activated kinase 1)
- PATJ (PATJ crumbs cell polarity complex component)
- PGAM1 (phosphoglycerate mutase 1)
- PHKA1 (phosphorylase kinase regulatory subunit alpha 1)
- PIGF (phosphatidylinositol glycan anchor biosynthesis class F)
- PLCE1 (phospholipase C epsilon 1)
- POLR2I (RNA polymerase II subunit I)
- PPFIBP2 (PPFIB scaffold protein 2)
- PPIA (peptidylprolyl isomerase A)
- PRKCI (protein kinase C iota)
- PRPF4 (pre-mRNA splicing tri-snRNP complex factor PRPF4)
- PWP1 (PWP1 homolog, endonuclein)
- REEP4 (receptor accessory protein 4)
- SEC23A (SEC23 homolog A, COPII component)
- ST8SIA3 (ST8 alpha-N-acetyl-neuraminide alpha-2,8-sialyltransferase 3)
- TBC1D1 (TBC1 domain family member 1)
- TDP2 (tyrosyl-DNA phosphodiesterase 2)
- TJAP1 (tight junction associated protein 1)
- TM4SF1 (transmembrane 4 L six family member 1)
- UBR7 (ubiquitin protein ligase E3 component n-recognin 7)
- USP15 (ubiquitin specific peptidase 15)
- WNT7A (Wnt family member 7A)
- WSB2 (WD repeat and SOCS box containing 2)
- YME1L1 (YME1 like 1 ATPase)
- ZNF821 (zinc finger protein 821)
- ZNF83 (zinc finger protein 83)
- ZNF862 (zinc finger protein 862)
- ZSCAN32 (zinc finger and SCAN domain containing 32)

Down-regulated or lower (81):
- ABHD5 (abhydrolase domain containing 5, lysophosphatidic acid acyltransferase)
- ADCK2 (aarF domain containing kinase 2)
- ADGRB3 (adhesion G protein-coupled receptor B3)
- ADGRE5 (adhesion G protein-coupled receptor E5)
- ADM (adrenomedullin)
- ADSL (adenylosuccinate lyase)
- ANKRD12 (ankyrin repeat domain 12)
- ANXA7 (annexin A7)
- AP1S1 (adaptor related protein complex 1 subunit sigma 1)
- AP1S2 (adaptor related protein complex 1 subunit sigma 2)
- APEH (acylaminoacyl-peptide hydrolase)
- ARHGAP15 (Rho GTPase activating protein 15)
- ARHGAP25 (Rho GTPase activating protein 25)
- ASMT (acetylserotonin O-methyltransferase)
- ATG12 (autophagy related 12)
- ATP7A (ATPase copper transporting alpha)
- ATXN7L1 (ataxin 7 like 1)
- AZI2 (5-azacytidine induced 2)
- BBX (BBX high mobility group box domain containing)
- BTG3 (BTG anti-proliferation factor 3)
- CALR (calreticulin)
- CAPNS1 (calpain small subunit 1)
- CASP10 (caspase 10)
- CCNB1 (cyclin B1)
- CCT8L2 (chaperonin containing TCP1 subunit 8 like 2)
- CD46 (CD46 molecule)
- CD7 (CD7 molecule)
- CD81 (CD81 molecule)
- CDADC1 (cytidine and dCMP deaminase domain containing 1)
- CENPM (centromere protein M)
- CGREF1 (cell growth regulator with EF-hand domain 1)
- CHD7 (chromodomain helicase DNA binding protein 7)
- CHRNG (cholinergic receptor nicotinic gamma subunit)
- CIB2 (calcium and integrin binding family member 2)
- CNOT6 (CCR4-NOT transcription complex subunit 6)
- CORO1A (coronin 1A)
- CRTC3 (CREB regulated transcription coactivator 3)
- CRY2 (cryptochrome circadian regulator 2)
- CSGALNACT2 (chondroitin sulfate N-acetylgalactosaminyltransferase 2)
- CYB5B (cytochrome b5 type B)
- DBH (dopamine beta-hydroxylase)
- DCTN5 (dynactin subunit 5)
- DENR (density regulated re-initiation and release factor)
- DHRS12 (dehydrogenase/reductase 12)
- DKC1 (dyskerin pseudouridine synthase 1)
- DOK4 (docking protein 4)
- ERG (ETS transcription factor ERG)
- ESRRA (estrogen related receptor alpha)
- FAM135A (family with sequence similarity 135 member A)
- FLT1 (fms related receptor tyrosine kinase 1)
- GABRA4 (gamma-aminobutyric acid type A receptor subunit alpha4)
- GATA3 (GATA binding protein 3)
- GINS2 (GINS complex subunit 2)
- GNA15 (G protein subunit alpha 15)
- GNAI2 (G protein subunit alpha i2)
- GYS1 (glycogen synthase 1)
- H3C11 (H3 clustered histone 11)
- HADHA (hydroxyacyl-CoA dehydrogenase trifunctional multienzyme complex subunit alpha)
- HCG4 (HLA complex group 4)
- IKBKE (inhibitor of nuclear factor kappa B kinase subunit epsilon)
- NMT1 (N-myristoyltransferase 1)
- NR2C2 (nuclear receptor subfamily 2 group C member 2)
- PIN1 (peptidylprolyl cis/trans isomerase, NIMA-interacting 1)
- PLSCR1 (phospholipid scramblase 1)
- PLXNA1 (plexin A1)
- REX1BD (required for excision 1-B domain containing)
- RFPL2 (ret finger protein like 2)
- RFX1 (regulatory factor X1)
- RPL31 (ribosomal protein L31)
- RTRAF (RNA transcription, translation and transport factor)
- SGF29 (SAGA complex associated factor 29)
- SH3BP5 (SH3 domain binding protein 5)
- SIKE1 (suppressor of IKBKE 1)
- SLC22A1 (solute carrier family 22 member 1)
- SLC30A10 (solute carrier family 30 member 10)
- SPPL2B (signal peptide peptidase like 2B)
- SRGN (serglycin)
- STAMBP (STAM binding protein)
- TIMCC (TIM double twin CX3C motif chaperone)
- UBE3B (ubiquitin protein ligase E3B)
- WDR26 (WD repeat domain 26)
